BRD-K88832793_-666_HA1E_6.0_h_10.0_um
Homo sapiens, Harmonizome dataset LINCS L1000 CMAP Signatures of Differentially Expressed Genes for Small Molecules

Set type: small molecule perturbation
Association: gene-small molecule associations by differential expression of gene following small molecule perturbation
Measurement: gene expression by L1000 assay

Increased expression (38):
1060P11.3 ABHD4 ABHD6 AQP1 AZGP1 BCL6 CDK19 CITED2 CYB5A ERBB4 FABP4 FRY GALNT7 GRIA2 HOPX HPGD HS3ST1 IGLV3-19 IMPA2 KRT18 MAP7 MTCL1 NR1H2 NTS P3H2
PDLIM3 PDZK1 PLPP3 SCGB1A1 SFTPA2 SFTPB SLC6A8 TFF3 TGM2 TPSAB1 TPSB2 VEGFA VLDLR

Decreased expression (46):
CXCL8 LUC7L3 LCN2 GPRC5A FABP5 CLTB GCH1 TFRC FKBP5 CCL20 UBE2E3 HIGD1A SST PEG10 CDKN2A PLAGL1 EIF5B THBS1 SON CEACAM7 ELF1 CYP1B1 GSTM3 ISG15 HES1
DHRS2 NAAA ACTR2 PTX3 CLIC4 S100A7 DKK1 EIF2S3 ALDH1A3 MMP10 IL6ST FCGBP HSPH1 SGCE ITM2C DHRS7 DEFB1 NPTX2 COL5A1 ASS1 SLC16A3
